Organism: Homo sapiens
Source: Harmonizome dataset GEO Signatures of Differentially Expressed Genes for Gene Perturbations
Set type: gene perturbation
Association: gene-gene associations by differential expression of gene A following perturbation of gene B
Measurement: gene expression by microarray

Increased expression (253):
SUCLG1, LOC101928622, ASB5, PRO1596, ITGA2, TMCC3, COG6, PHOSPHO2, HELLS, TDRD7, MAGI2-IT1, MTM1, IL18, POU6F2-AS2, SALL2, FBXO33, MGAT5B, TPSG1, LRP11, CCDC40, PRR34, DDX5, PPME1, RNF180, ASAP2,
ZNF29P, BCAP31, TMED3, SLC34A2, PPP2R3A, KIF28P, CASKIN1, NRAV, ZIK1, TAS2R50, CXCR4, SUSD4, PLCB1, TMEM98, GLMP, TLCD4, SELENOM, NDST2, RUNX1T1, PANX3, CALU, MANBA, MLLT3, TIMP2, CWC27,
SMS, PDC, ELMOD1, KCNH7, VSIG4, NRL, CNDP1, LUM, NKX2-3, MELK, ENPP4, DACT1, HSPA12A, CAMK1D, ADGRG5, POU6F2, COL4A2, PEX5L, ZNF713, NFKBIZ, STK4, NMU, PCDHA10, KRTAP4-3, AP5B1,
LOC642236, BLOC1S4, FAIM, LOC100287015, SLN, CABP5, KLHL13, CTD-2118P12.1, ZNF189, KCNF1, PBX4, ZNF48, NHLRC2, PTGFR, RND2, PPP3CC, NLGN1, CHSY1, TXNIP, EGF, DUSP1, CDC14C, UNC119, UPK3B, MAK,
MOB3C, AASS, PEG3, PROS1, PEF1, SCN2A, COL11A1, CHST4, TMEM116, IL17RB, CARTPT, ZC3H12C, NCAM2, PTPRG-AS1, MS4A5, LOC100130744, KRI1, SRGAP3, MAGEA1, PLSCR4, TCEAL4, CLK4, LOC100129617, PLEKHF1, BEX4,
THEMIS, KCNC2, NXF5, USP27X-DT, PAPSS2, UBR1, IGF1, COLEC12, JARID2, SKP1, CASC18, ABRACL, OTOGL, ZNF239, LSP1, PTGR1, CLEC3A, MRPL44, PCDHB5, PEG3-AS1, DYRK1A, SYT17, FAM167B, TBX20, ABCA1,
RHOBTB3, APELA, ZNF385B, AOC2, STPG1, GSC, TMPO, MRPL21, TENT5D, NBDY, TAF13, PGM5-AS1, ZRANB3, SAGE1, BCAR1, ARSL, CREB3, ACOT9, MYH2, RTN1, METTL5, PNMA3, ATP6AP1L, CES4A, HISLA,
CNGA1, RNF157-AS1, ZNF829, IFIT1, RNF182, LOC100130458, CYLC1, PCID2, LINC00290, SLC35G3, UGP2, ACO1, RFESD, LHFPL6, HINT3, METTL21A, SSPOP, EMILIN2, STX19, LIFR, GPR31, SERPINB9P1, APC2, MAP10, ZMYND12,
SLX4IP, RCAN2, ABO, TMEFF1, TMEM52B, COL20A1, WIF1, NPAS2, CKM, VANGL2, TMPRSS4, MAPT-AS1, CDC16, NLRP11, CSMD3, KCNJ9, RNF130, PRKCE, APOBEC3D, ZNF561-AS1, CFAP91, CRYBG1, BOLA3, DPH6-DT, DEDD2,
LCNL1, RBL1, HCN1, LAPTM5, A1BG-AS1, SRRM1, CBX2, NEXN-AS1, SLC26A4, PTPRN2, MAPK13, AGPAT1, PCP2, LOC285095, GAPDHS, GNRHR, IFI6, SMAD7, TAF5, RBFOX1, LINC01816, OSR1, OLFM3, LINC00973, ATRIP,
LRRC63, ODAD1, TPP2

Decreased expression (232):
ABCA7, ABCG2, ABHD8, ACOT4, ACP4, ACRV1, ADAM17, ADAMTS1, ADD2, ADM5, AGPS, ALDH2, ALDH7A1, ANXA2P2, AOC1, APBB1IP, ARL3, ARPC5L, ASNS, BAIAP2, BDNF-AS, BRF2, CACYBP, CAMSAP3, CAPNS1,
CARD18, CASP14, CCDC148, CCDC42, CCDC78, CCDC83, CCDC9, CCR9, CD163, CD207, CDK8, CEBPB, CHAC1, CIB4, COL19A1, COL21A1, COX6C, COX7A2L, CPAMD8, CRACR2A, CRMP1, CRYBA4, CSF2RB, CSGALNACT1, CSTL1,
CUX2, D2HGDH, DALRD3, DAPK1, DAW1, DDT, DDX19B, DNAJC21, DYNLRB1, ELMO3, ENTPD1-AS1, EPDR1, EREG, ERVMER61-1, FABP3, FBXO25, FBXO30, FBXW5, FLG, FLJ30901, FLJ31945, FMO3, FNTA, FXR1, GNG11,
GPR84, GRM6, HADHA, HARBI1, HAUS1, HDAC8, HPX, HRH1, HYAL3, IFI44L, IGLC1, IL10, IL36A, INSC, JAZF1-AS1, JMY, KAAG1, KCNAB3, KCNH1, KRTAP2-2, LACTB, LAMTOR2, LCTL, LECT2, LHFPL4,
LINC00347, LINC01119, LINC01590, LOC100129550, LOC100130278, LOC100130705, LOC100130992, LOC100505776, LOC100506016, LOC100506071, LOC100506207, LOC100506713, LOC100507194, LOC101927310, LOC101927450, LOC101927990, LOC101928978, LOC101929279, LOC101929378, LOC101929570, LOC102800447, LOC145945, LOC220077, LOC375196, LOC645984,
LOC652276, LOC729652, LOC90246, LRRC2, LUZP2, MAGEA11, MAGEB1, MCMDC2, MED10, MFF, MROCKI, MTNR1B, MTX2, MXRA5, MYCN, MYH4, MYO7A, MYOM3, MYSM1, NAPA-AS1, NHERF2, NHLH1, NMI, NPAS3, NRG4,
NTSR2, NUP88, OCIAD2, ONECUT1, OR13C4, OR2A4, PAF1, PAQR5, PARP2, PDCL2, PDLIM7, PDRG1, PHF12, PNO1, PPM1J, PRKAB2, PRODH, PROM1, PSMA6, PYCR3, RAC3, RAPGEFL1, RBPMS, RCOR2, REG1A,
RIMS1, RNF32-DT, RPF2, RRP12, RTN4RL2, RXRG, S1PR3, SAMMSON, SCGB1D1, SENP6, SETD2, SETD7, SHLD2, SIRT7, SLC16A14, SLC17A9, SLC2A5, SLC7A11, SLCO2A1, SMARCD2, SMR3A, SNX2, SOCS2, SOX17, SPO11,
SPRED2, SPTLC3, SRP72, SSU72L3, STK32B, SULT1A2, SUN3, SYNPR, TAFA1, TFEC, TMEM120B, TMEM130, TMEM132D-AS1, TNIP3, TRIM58, TSLIG3A, TTC12, TTTY2, USP46, WASF1, WBP2NL, XIRP2, ZBTB24, ZC3H10, ZCWPW2,
ZIC2, ZKSCAN2, ZNF22, ZNF276, ZNF30, ZNF74, ZXDC

Gene set: OTX2_silencing_GDS4472_136_human_D425 medulloblastoma (MB) cells
Study: GDS4472
Link: http://www.ncbi.nlm.nih.gov/geo/query/acc.cgi?acc=GDS4472
